Procainamide (hydrochloride)_SW 900
Homo sapiens, Harmonizome dataset Tahoe Therapeutics Tahoe 100M Perturbation Atlas

Procainamide (hydrochloride) perturbation in SW 900 cell line (Tahoe Therapeutics)

Set type: drug perturbation
Association: gene-drug perturbation associations by differential expression of gene following drug perturbation
Measurement: gene expression by RNA-seq

Increased expression (100):
- EXT1 (exostosin glycosyltransferase 1)
- HIF1A (hypoxia inducible factor 1 subunit alpha)
- PTGS2 (prostaglandin-endoperoxide synthase 2)
- NRIP1 (nuclear receptor interacting protein 1)
- NAMPT (nicotinamide phosphoribosyltransferase)
- VMP1 (vacuole membrane protein 1)
- FNDC3B (fibronectin type III domain containing 3B)
- GLIS3 (GLIS family zinc finger 3)
- CXCL8 (C-X-C motif chemokine ligand 8)
- VCL (vinculin)
- AHR (aryl hydrocarbon receptor)
- WDR26 (WD repeat domain 26)
- SMAD3 (SMAD family member 3)
- ITGA2 (integrin subunit alpha 2)
- TMEM156 (transmembrane protein 156)
- ZFAND3 (zinc finger AN1-type containing 3)
- HNRNPA2B1 (heterogeneous nuclear ribonucleoprotein A2/B1)
- EPS8 (EGFR pathway substrate 8, signaling adaptor)
- UBR5 (ubiquitin protein ligase E3 component n-recognin 5)
- MBD5 (methyl-CpG binding domain protein 5)
- OSMR (oncostatin M receptor)
- MAP4K4 (mitogen-activated protein kinase kinase kinase kinase 4)
- INTS6 (integrator complex subunit 6)
- SMYD3 (SET and MYND domain containing 3)
- LCORL (ligand dependent nuclear receptor corepressor like)
- COG5 (component of oligomeric golgi complex 5)
- NFAT5 (nuclear factor of activated T cells 5)
- SPTBN1 (spectrin beta, non-erythrocytic 1)
- ETV6 (ETS variant transcription factor 6)
- ADD3 (adducin 3)
- ETNK1 (ethanolamine kinase 1)
- WAC (WW domain containing adaptor with coiled-coil)
- PABPC1 (poly(A) binding protein cytoplasmic 1)
- SEPTIN9 (septin 9)
- PTK2 (protein tyrosine kinase 2)
- HNRNPH1 (heterogeneous nuclear ribonucleoprotein H1)
- NEK7 (NIMA related kinase 7)
- DCBLD2 (discoidin, CUB and LCCL domain containing 2)
- RUNX1 (RUNX family transcription factor 1)
- MKLN1 (muskelin 1)
- SOD2 (superoxide dismutase 2)
- GPC6 (glypican 6)
- DHX15 (DEAH-box helicase 15)
- RUNX2 (RUNX family transcription factor 2)
- HNRNPU (heterogeneous nuclear ribonucleoprotein U)
- PRELID2 (PRELI domain containing 2)
- ARID4B (AT-rich interaction domain 4B)
- WWTR1 (WW domain containing transcription regulator 1)
- WDR43 (WD repeat domain 43)
- AEBP2 (AE binding protein 2)
- PDLIM5 (PDZ and LIM domain 5)
- POLR2A (RNA polymerase II subunit A)
- TRIP12 (thyroid hormone receptor interactor 12)
- B4GALT5 (beta-1,4-galactosyltransferase 5)
- MYH9 (myosin heavy chain 9)
- HUWE1 (HECT, UBA and WWE domain containing E3 ubiquitin protein ligase 1)
- CTNND1 (catenin delta 1)
- HS2ST1 (heparan sulfate 2-O-sulfotransferase 1)
- CENPF (centromere protein F)
- GATAD2B (GATA zinc finger domain containing 2B)
- ASH1L (ASH1 like histone lysine methyltransferase)
- LPP (LIM domain containing preferred translocation partner in lipoma)
- PPFIBP1 (PPFIB scaffold protein 1)
- GPRC5A (G protein-coupled receptor class C group 5 member A)
- LUC7L3 (LUC7 like 3 pre-mRNA splicing factor)
- NFE2L2 (NFE2 like bZIP transcription factor 2)
- BICD1 (BICD cargo adaptor 1)
- ANKRD17 (ankyrin repeat domain 17)
- TFPI (tissue factor pathway inhibitor)
- GSK3B (glycogen synthase kinase 3 beta)
- SLAIN2 (SLAIN family member 2)
- KMT2C (lysine methyltransferase 2C)
- PPP3R1 (protein phosphatase 3 regulatory subunit B, alpha)
- UBE2D3 (ubiquitin conjugating enzyme E2 D3)
- TMEM165 (transmembrane protein 165)
- ETV1 (ETS variant transcription factor 1)
- GALNT2 (polypeptide N-acetylgalactosaminyltransferase 2)
- PELO (pelota mRNA surveillance and ribosome rescue factor)
- ASPH (aspartate beta-hydroxylase)
- SPRED1 (sprouty related EVH1 domain containing 1)
- SHB (SH2 domain containing adaptor protein B)
- CAB39 (calcium binding protein 39)
- DENND5B (DENN domain containing 5B)
- SOS1 (SOS Ras/Rac guanine nucleotide exchange factor 1)
- POLR2B (RNA polymerase II subunit B)
- PICALM (phosphatidylinositol binding clathrin assembly protein)
- SP3 (Sp3 transcription factor)
- LCOR (ligand dependent nuclear receptor corepressor)
- RPL11 (ribosomal protein L11)
- CARD16 (caspase recruitment domain family member 16)
- DST (dystonin)
- USP12 (ubiquitin specific peptidase 12)
- ACTR3 (actin related protein 3)
- MNAT1 (MNAT1 component of CDK activating kinase)
- GPHN (gephyrin)
- SLTM (SAFB like transcription modulator)
- TOP1 (DNA topoisomerase I)
- STAT1 (signal transducer and activator of transcription 1)
- SAMD4A (sterile alpha motif domain containing 4A)
- PUM2 (pumilio RNA binding family member 2)

Decreased expression (100):
- FN1 (fibronectin 1)
- HSP90B1 (heat shock protein 90 beta family member 1)
- NDRG1 (N-myc downstream regulated 1)
- MT2A (metallothionein 2A)
- LMNA (lamin A/C)
- MRPS6 (mitochondrial ribosomal protein S6)
- GRB10 (growth factor receptor bound protein 10)
- P4HA1 (prolyl 4-hydroxylase subunit alpha 1)
- STC2 (stanniocalcin 2)
- SLC5A3 (solute carrier family 5 member 3)
- LOC102724023 (glutamine amidotransferase class 1 domain containing 3B)
- HSPA5 (heat shock protein family A (Hsp70) member 5)
- TMSB4X (thymosin beta 4 X-linked)
- ZFP36L1 (ZFP36 like 1 zinc finger CCCH-type)
- PLIN2 (perilipin 2)
- FOS (Fos proto-oncogene, AP-1 transcription factor subunit)
- SOX4 (SRY-box transcription factor 4)
- HILPDA (hypoxia inducible lipid droplet associated)
- SLC2A3 (solute carrier family 2 member 3)
- FAM13A (family with sequence similarity 13 member A)
- LIMCH1 (LIM and calponin homology domains 1)
- RAI14 (retinoic acid induced 14)
- FOSB (FosB proto-oncogene, AP-1 transcription factor subunit)
- S100A6 (S100 calcium binding protein A6)
- CD55 (CD55 molecule (Cromer blood group))
- NFATC2 (nuclear factor of activated T cells 2)
- EZR (ezrin)
- MYOF (myoferlin)
- ATP2B1 (ATPase plasma membrane Ca2+ transporting 1)
- RFX2 (regulatory factor X2)
- ERRFI1 (ERBB receptor feedback inhibitor 1)
- SIRT1 (sirtuin 1)
- DUSP6 (dual specificity phosphatase 6)
- DDIT4 (DNA damage inducible transcript 4)
- ITGA1 (integrin subunit alpha 1)
- ESYT2 (extended synaptotagmin 2)
- UBC (ubiquitin C)
- CD109 (CD109 molecule)
- ELL2 (elongation factor for RNA polymerase II 2)
- PLOD2 (procollagen-lysine,2-oxoglutarate 5-dioxygenase 2)
- EMP1 (epithelial membrane protein 1)
- CAMK1D (calcium/calmodulin dependent protein kinase ID)
- WDR45B (WD repeat domain 45B)
- IGFBP3 (insulin like growth factor binding protein 3)
- MYADM (myeloid associated differentiation marker)
- VEGFA (vascular endothelial growth factor A)
- DDX60 (DExD/H-box helicase 60)
- TFPI2 (tissue factor pathway inhibitor 2)
- ZMYND8 (zinc finger MYND-type containing 8)
- CRIM1 (cysteine rich transmembrane BMP regulator 1)
- PDIA3 (protein disulfide isomerase family A member 3)
- SERPINE2 (serpin family E member 2)
- CITED2 (Cbp/p300 interacting transactivator with ED-rich tail 2)
- PHLDA1 (pleckstrin homology like domain family A member 1)
- ANKRD28 (ankyrin repeat domain 28)
- APBB2 (amyloid beta precursor protein binding family B member 2)
- TCIM (transcriptional and immune response regulator)
- SLC25A37 (solute carrier family 25 member 37)
- CALR (calreticulin)
- ERO1A (endoplasmic reticulum oxidoreductase 1 alpha)
- NUCKS1 (nuclear casein kinase and cyclin dependent kinase substrate 1)
- TMED9 (transmembrane p24 trafficking protein 9)
- WSB1 (WD repeat and SOCS box containing 1)
- IBTK (inhibitor of Bruton tyrosine kinase)
- YBX3 (Y-box binding protein 3)
- S100A10 (S100 calcium binding protein A10)
- FTL (ferritin light chain)
- FBN1 (fibrillin 1)
- TXNIP (thioredoxin interacting protein)
- SPAG9 (sperm associated antigen 9)
- RABGEF1 (RAB guanine nucleotide exchange factor 1)
- KCNMA1 (potassium calcium-activated channel subfamily M alpha 1)
- SEMA4B (semaphorin 4B)
- MTSS1 (MTSS I-BAR domain containing 1)
- IRF2BP2 (interferon regulatory factor 2 binding protein 2)
- JUN (Jun proto-oncogene, AP-1 transcription factor subunit)
- AKAP12 (A-kinase anchoring protein 12)
- RASEF (RAS and EF-hand domain containing)
- MT1X (metallothionein 1X)
- MMP13 (matrix metallopeptidase 13)
- ATP1B1 (ATPase Na+/K+ transporting subunit beta 1)
- SFRP1 (secreted frizzled related protein 1)
- NEBL (nebulette)
- ZNF395 (zinc finger protein 395)
- TNRC6C (trinucleotide repeat containing adaptor 6C)
- IGFBP5 (insulin like growth factor binding protein 5)
- AGPAT4 (1-acylglycerol-3-phosphate O-acyltransferase 4)
- IL6R (interleukin 6 receptor)
- IGF2 (insulin like growth factor 2)
- FOSL1 (FOS like 1, AP-1 transcription factor subunit)
- PKM (pyruvate kinase M1/2)
- LOC112694756 (uncharaterized LOC112694756)
- IRS2 (insulin receptor substrate 2)
- PDE4D (phosphodiesterase 4D)
- DYRK3 (dual specificity tyrosine phosphorylation regulated kinase 3)
- WASF2 (WASP family member 2)
- LAMB3 (laminin subunit beta 3)
- KDELR1 (KDEL endoplasmic reticulum protein retention receptor 1)
- TENM4 (teneurin transmembrane protein 4)
- RAB6A (RAB6A, member RAS oncogene family)
